Organism: Mus musculus (genes given as human orthologs)
Source: Harmonizome dataset RummaGEO Gene Perturbation Signatures
Set type: gene perturbation
Association: gene-gene perturbation associations by differential expression of genes across RNA-seq samples from NCBI GEO
Measurement: gene expression by RNA-seq

Decreased expression (41):
- ACSF2 (acyl-CoA synthetase family member 2)
- ACSL6 (acyl-CoA synthetase long chain family member 6)
- APOA5 (apolipoprotein A5)
- CA13 (carbonic anhydrase 13)
- CIROP (ciliated left-right organizer metallopeptidase)
- DDIT4 (DNA damage inducible transcript 4)
- DMPK (DM1 protein kinase)
- DPYSL3 (dihydropyrimidinase like 3)
- FBXO32 (F-box protein 32)
- FDPS (farnesyl diphosphate synthase)
- FETUB (fetuin B)
- GALE (UDP-galactose-4-epimerase)
- GLO1 (glyoxalase I)
- GRM4 (glutamate metabotropic receptor 4)
- HAPLN4 (hyaluronan and proteoglycan link protein 4)
- HRK (harakiri, BCL2 interacting protein)
- IFI27L2 (interferon alpha inducible protein 27 like 2)
- IGF2R (insulin like growth factor 2 receptor)
- KCNS1 (potassium voltage-gated channel modifier subfamily S member 1)
- LRRC31 (leucine rich repeat containing 31)
- MCL1 (MCL1 apoptosis regulator, BCL2 family member)
- NIBAN1 (niban apoptosis regulator 1)
- OPRD1 (opioid receptor delta 1)
- PLIN3 (perilipin 3)
- PMVK (phosphomevalonate kinase)
- POU6F1 (POU class 6 homeobox 1)
- RSPH4A (radial spoke head component 4A)
- SGPL1 (sphingosine-1-phosphate lyase 1)
- SLC18A1 (solute carrier family 18 member A1)
- SLC19A2 (solute carrier family 19 member 2)
- SLC26A9 (solute carrier family 26 member 9)
- SNX10 (sorting nexin 10)
- SPTLC2 (serine palmitoyltransferase long chain base subunit 2)
- SRXN1 (sulfiredoxin 1)
- TAFA2 (TAFA chemokine like family member 2)
- TMPRSS4 (transmembrane serine protease 4)
- TRIM71 (tripartite motif containing 71)
- UBE2H (ubiquitin conjugating enzyme E2 H)
- VPS35L (VPS35 endosomal protein sorting factor like)
- WDR81 (WD repeat domain 81)
- ZDHHC3 (zDHHC palmitoyltransferase 3)

Set: GSE244072_4_v_9_tfeb_mouse
ksp cre tsc2+tfeb dko vehicle treated replicate kidney mixed control vs ksp cre tfeb ko kidney replicate mixed none (RummaGEO, )
Study: GSE244072
Link: https://rummageo.com/term-search?q=GSE244072
